Amyotrophic Lateral Shortens Neurotoxicity GSE106386 1
Mus musculus, Enrichr library RNAseq Automatic GEO Signatures Mouse

Study: GSE106386
Set type: genes differentially expressed between conditions of a GEO RNA-seq study

Up-regulated or higher (250):
Zfp9, Klhl13, Mkks, Rbm7, Ubap1, Tcf20, Zbed4, Tmem165, Zfp871, Zfp72, Plekha8, Socs4, Cdkl5, Cdh22, Zfp788, Adgrg2, Ptgr3, Rapgef6, Sertad2, Dnajb12, 1110032F04Rik, Vwc2l, Srr, Cep97, Setd7,
Fbxo30, Hic2, Zmym2, Zfp949, Zfp930, Capn1, Thsd7a, Zbtb4, Atp1a2, Luzp1, Ankrd50, Gm10052, Spty2d1, Alpk3, Cdyl, Zfp975, Zfp260, Plagl2, Zfp763, Ankrd13a, Retreg3, Mbd6, Pdgfrb, Rbm12, Tgfb1i1,
Smug1, Cd164, Tmem255a, Tmem178, Rlim, Zfp146, Zik1, Gpr26, Arhgap5, Lrp12, Cdkn1a, Zfp882, Sesn2, Cntfr, Gm10778, Zmynd8, Gm10167, Col7a1, C9orf72, Arrdc3, Ppp4r3b, Frs2, Jrkl, Cyld, Tnrc6b,
Ankrd49, Abca1, Zfp790, Gpr156, Mideas, Atg14, Tsc22d4, Zfp568, Npr2, Lrrn3, Txnip, Ptch1, Asic4, Purb, Tspan15, Zfp52, Fign, Trim66, Lcor, Kit, Flrt1, Zfp322a, Pip5k1a, Ero1a, Baz2a,
Ddit4, Tecta, Gm21985, Zfp667, Akap19, Zfp516, Arid3a, Adgrg1, Ttyh1, Misp, Plpp3, Zfp551, Zfp747l1, Tef, Cdc42se1, Zbtb6, Klhl24, Lrp4, Bcan, Agtr2, Rapgef4, Stag2, Zfp106, Zfp59, Zfp62,
A730049H05Rik, Zc3h12c, C1qtnf1, Pde4b, Sgpl1, Dcun1d4, Tmem169, Gpr22, Fus, Twsg1, Unc119b, Zfp35, Pde2a, Zfp866, Flrt3, Nol8, Onecut1, Hapstr1, Zfp870, Atxn1l, Gse1, Cacng5, Kdr, AI464131, Gm5141,
Aspdh, Dusp16, Tmc8, Ptprn, Zfp60, Traf6, Rnd3, Hoxb9, Zfp760, Tspan2, Rc3h1, Pcsk2, Arid4a, Zfp759, Septin2, Ankrd52, Clock, Nup50, Taf9b, Ccdc117, Atad1, Mrtfb, Gpbp1, A430033K04Rik, Adam10,
Zbed6, Nrxn3, Relt, Cyp4f17, 2610008E11Rik, Epha3, Glipr2, Adamts9, Zfp160, Trpv2, Alg11, Gemin4, Insyn2b, Alkbh8, Trim59, Zfp280b, Prr14l, Ikzf5, Scn7a, Apoe, Zfp68, Klhl28, S1pr1, Lemd1, Ap1g2,
Yod1, Rpp14, Ssh3, Chd7, Il17rd, Gm38356, Zfp960, Gm14295, Gna13, Mtf1, Sdcbp, Zcchc3, Lrrtm2, Col11a2, Mfsd1, GM11518, Kcnd1, Adamts19, Zfp422-ps, Zbtb38, Chd9, Ankrd40, Srp54b, Kbtbd8, Ddx6,
Ccnj, Scn2b, Lysmd3, Laptm4a, Pnrc2, Rgs8, Socs6, Zfp518a, Ddx3x, Tcaim, Obscn, Zfp605, Mtus1, Gna12, Cttnbp2nl, Lclat1, Larp4, Lman2, Arrdc4, Dcun1d3, Robo3, Nhlh2, Slc29a3, Med20, Kbtbd2

Down-regulated or lower (250):
Slc25a4, Dgkk, Marchf1, Rps6-ps4, Mtus2, Pgrmc1, Mtmr9, Trpm3, Pcdh15, Gpc5, Lypd1, Arpp21, Pgap1, Hoxa5, Dcc, Pcdh19, Dab1, Arg2, Cadm1, Sqle, Trim67, Tpt1-ps3, Adamts16, Tmod2, Inppl1,
Ptprt, Klhl1, Shh, Gm28438, Prss12, Lsamp, Slc22a23, Gm42584, Gm3696, B3galt6, Tnc, Penk, Vcan, C1qtnf4, Ephb6, Rnf152, Usp22, Hs6st2, Itgbl1, Lrp2, Pgam1, Lrrc7, Aldoa, Rpl36a-ps2, Lsm11,
Cmpk1, Trhde, Amph, Gpr34, Ccn2, Kif5c, Gm10645, Gas7, Cntnap2, Kcng3, Nrxn1, Eid1, Acta2, Grid2, Fut9, Ndufs5, Cdh13, Adcy1, Vtn, Csmd3, Pitpnm3, Ralyl, Fhod3, Peg10, Tspyl4,
Trpv6, Zcchc18, Ecel1, Rpl10a-ps1, Cdk5rap2, Ids, Lime1, Cacna1e, Zfp1009, Kif26b, D430041D05Rik, Dnm3, Islr2, Ppm1e, Pcsk5, Grik1, Tenm1, Pgm2l1, Tafa2, Hspa4, Khdrbs2, Adgrl3, Nans, Unc13c, Sulf1,
Cntnap5a, Ccdc3, Pmvk, Flnb, Clstn2, Tusc3, Cadm2, Rpl15, Grm5, Kcnd2, Pax2, Kcnh8, Dpp10, Maged2, Pdcd5, Rnf187, Rps27a, Aarsd1, Celf4, Etl4, mt-Co2, Plcb1, Nkain3, Htr1a, Grm8,
Ahi1, Mturn, Cntn5, Enc1, Acat1, Gm2897, Lmo4, Kctd12, Cemip, Tmem108, Sgcd, Prkar2b, Grem1, Fbn1, Sorcs1, Sphkap, Col8a2, Kifap3, Cfdp1, Igfbp3, Wsb2, Adamtsl1, Phldb2, Hs3st5, Sorcs3,
Gfra1, Gm3002, Chchd2, Tacr1, Gng2, Reln, Gm10406, Hmcn1, Calb2, Dnah9, Syt6, Plxdc2, RP23-145I16.3, Col12a1, Lrp1b, Gm15425, Kcnk9, Elapor2, Rgs6, Fau, Grm3, Gabrb1, Myh2, Gria3, Lonrf2,
Eml6, Lrrc40, Pygo1, Cask, Nsg1, Nell1, Gm9531, Tcerg1l, Pcdh7, Stmn1, Xpr1, Vgf, Paqr9, Vstm2b, Man1a, Dpysl3, Mkrn1, Cdh8, Calm1, Shc3, Atp1b1, Sema5a, Hspa8, Phox2a, Gnaq,
Kcnq3, Cntn6, Caln1, Hspg2, Myo5b, Chl1, Ctnna2, Rpl7, Gm3373, Tle1, Atp5mc2, Galntl6, Klhl23, Pcsk6, Tac1, Atp5f1b, Kank4, Tmem132b, Fras1, Spats2l, C1qtnf3, Serpini1, St6gal2, Grm7, Sap18b,
Pcdh17, Zfp704, Sgcz, Fdps, Gm10275, Bace2, Fdft1, Inpp4b, Cntnap5b, Nwd2, Glp2r, Rpl5, Cadps, Atp8a1, Ncs1, Fat1, Copg2, Grik2, Col18a1, Nr3c2, Thbs1, Shtn1, Dnajc9, Alcam, Ptprd
